# SNCA overexpression GSE31180 mcf7:148

Organism: Homo sapiens
Source: Enrichr library MCF7 Perturbations from GEO
Set type: genes differentially expressed in MCF7 cells after a perturbation
Resource: http://www.ncbi.nlm.nih.gov/geo/

Up-regulated or higher (368):
RUBCNL PLLP MKX EPB41L2 JAG1 TUBB2B RIN1 RAB37 PADI3 CCDC170 GNPDA2 TOX3 ATOH7 PTPRN2 ENPP1 TSKU TFPI2 STXBP6 ELOVL4 TMPO-AS1 RASGRP1 LRG1 HPGD LMO4 KLF7
CORO1A TRIM38 MT1HL1 EGF FLJ37786 ARHGDIB IFNLR1 LOC100507642 CXCL14 SNCA UCHL1 LOC100287896 C6orf141 MMP9 AFAP1L2 MPPED2 IFNG UGT8 SPRR1A UNC5A EREG RPP25 CEACAM5 ARSJ SOX11
LINC00339 GDPD5 UGT2B17 TOX2 LOC285835 SERPINA1 SLC9A6 KLK6 CXCL17 GALNT12 KLK10 CALB2 SP6 SCG5 EYA2 TSPAN1 PGR BTG3 LOC100506128 S100A7 MATN3 LOC100506798 COL5A2 BCL11B PCDH7
GATM LOC101927934 PCDHAC2 LOC100506325 DEFB1 ARL14 LINC00240 PROM1 FLRT3 MAB21L4 CDH18 S100A6 ANKRD45 POT1-AS1 SLC1A4 SHH BRINP2 SPRR1B DNAJC12 CD109 MSMB S100A12 SOX2 SLC6A14 PDLIM7
PKIB RGS22 ITIH2 LOC339803 LINC00052 RIIAD1 RBM20 LOC100506699 HOXB6 TMPRSS4 LCN2 TNIK ITGB2 C9orf152 TCN1 GXYLT2 E2F1 ANKRD1 PP14571 LRP4 TREX1 LGALS3BP PHACTR3 MUC5B FLT3
HPDL KRT13 ENPP5 SULF1 ASS1 VLDLR SAMD9 EDN2 SLC41A2 EYA4 MICAL2 COLEC12 LCP1 LINC02901 ADORA2B IGHE CBR3 CALHM6 C2CD2 CBLN2 GLDC MARCKS CTSV LOC727916 SERPINE2
CDC42EP3 ENDOD1 SLX1B PDZK1 RNF128 BMPER PIERCE1 SPINK4 MT1X AKR1B10 IFI27 CNTLN IGSF1 PPP1R14C TEX47 H19 TCIRG1 TEX15 CYSRT1 APOD BDH1 ULBP2 HOXB7 LOC157860 GCHFR
LOC100506691 GUCY1A2 CAPN9 TMT1B KCTD12 NOD2 PTK7 TMEM31 LRRC10B DOK7 CCNA1 ZC3H12D SELENBP1 ARHGAP28 FAM3B TFF3 EFHB FRK EVA1C PLA2G10 CCDC110 CEACAM6 SLC1A1 OVOL2 WNT5A
KRT20 NUAK2 STYK1 LOC101929719 PRSS2 CRAT ARHGEF39 HEY2 KRT16 EDN1 APCDD1 DTX4 SPRR3 KLK11 COL12A1 PLS3 C3orf70 NR5A2 TMEM63C CASQ2 LOC100287676 TMC5 FABP5 RERG GDPD3
OAS1 GAREM2 INTS6-AS1 CPA2 HOXB2 UGT2B15 KRTAP4-1 LOC100506360 DCTN1-AS1 DIAPH2 CTSF CNTNAP2 C8orf48 LOC101928837 LOC100505956 FOXD2 EGR3 CAPN8 CXXC4 KCNK5 TRPM6 SCG2 ABCA12 MUC1 LUM
SACK1A CALML5 FIBCD1 AZGP1 DARS2 VAV1 GPX2 HSD17B8 FST KLK8 OSTF1 IGFBPL1 S100A8 SDR16C5 S100A9 ENPP4 FOXC1 GCOM1 SLX1A NMRK1 TTN-AS1 PELI2 LONRF3 MEF2C MUCL1
TNNI3 LAMB1 PAN3-AS1 ZNF488 HOXA13 BPIFB1 CT83 IL1RAP CMPK2 AZGP1P1 CCN2 TMEM139 LOC100132319 PRUNE2 SHC4 RAB3B IFITM1 PPP4R4 CKMT1A ERVMER34-1 TXLNB PAEP HOXA10 HOXB3 ANKRD40CL
GPR65 TMTC1 DEMA1 ADD3 SH3BGR SLC2A10 PRIMA1 SMPX ALOX5 S100A14 SPARCL1 FOXD2-AS1 SLPI GNB4 PLEK2 DNER PIP SGK1 MEIS1 ACTG2 SNAP91 DMKN PCDHB16 HCG4 EGR2
CPS1 LOC100505971 ODC1 CHSY3 DGAT2 KRT4 SIGMAR1 LINC00328 TYRP1 TWIST1 ADGRG2 GNAI1 FGD3 CATSPER1 CABCOCO1 LOC100510507 GBP3 CT62 TRPC6 ZNF541 PRODH TGM2 ARMCX2 GRAMD2A NUDT11
TNFSF15 AGR3 TUBBP5 B3GNT3 GRIK3 AACSP1 SOAT1 BPIFA2 HSD17B11 DUSP9 DLG1-AS1 ZBTB18 EPDR1 TGFB2 RASSF2 NIBAN1 SPATA17 C9orf40

Down-regulated or lower (231):
CRIPTO3, FAM223A, EFNA5, ZNF630, STON1, WNT11, SOCS2, CCSER1, GRAMD2B, TSPAN12, LOC284219, ID2B, CPA4, ZNF331, RETREG1, PPP1R3C, RNF150, UGT1A4, ZNF571, ZNF615, STK32B, DACH1, CAB39L, LOC643355, KCNK2,
ZFP3, RGPD1, SERPINI1, ZNF204P, NBEA, LOC646903, KCNJ3, EFNB2, ALS2CL, SCIN, ZIC3, LOC100506019, PSG6, RBM34, COL3A1, SLC16A4, VAX2, LOC400768, FILIP1L, MAPK10, C19orf18, PLIN1, ERBB4, UPK1A, SPMIP5,
NANOG, NLRP8, L1CAM, PEG10, FAM110B, EHD2, LZTS3, KITLG, TFAP2A-AS1, OLFML3, LOC100287039, H2BC8, ITPR1-DT, CCL15-CCL14, CALCOCO1, PHLDA1, PCP4, SCUBE3, PLAG1, LOC100129406, PWWP3B, IL18, DHX57, OPTN, ELOVL2,
C12orf56, EPHX4, GCNA, SH3GL3, FHL1, SIGLEC15, ZNF512, ADAMTS19, LOC100128554, LINC00294, LIPG, DEFB4A, LINC00865, SSUH2, ENTPD3, PTGER3, ZNF320, ID3, IGDCC3, BAK1, PRICKLE2-AS3, RFLNB, MROH2A, TAF7L, BANK1,
ID4, ZNF804A, RLN1, PSG9, NPTX1, NRBP2, PLGLB1, LIN7A, ACKR4, FHOD3, LOC202025, PNPLA4, RAPGEF4, LOC100129917, SLITRK4, EFHC2, LOC151657, TMEM45A, DEPDC7, MIR181A2HG, GPRIN3, STXBP4, MBNL2, GLYR1, SNORA74A,
GJA1, MATN2, SOCS2-AS1, BEST4, GSTM2, FBXO2, ECI2, LHFPL6, LOC100506114, ZNF836, SDR42E1, TFAP2A, SGCG, DIP2C, RNF175, EFHD1, LOC101927359, RYR3, PLGLA, HOTAIR, PPP3CA-DT, LRRC2-AS1, BPIFB2, AOX1, LOC100505656,
SLC26A4-AS1, LOC100509703, MXRA7, XKRX, TRPV1, PABPC4L, CRISPLD1, AMIGO2, GSTM4, GFRA3, GDAP1, H4C5, PRPSAP1, LOC284379, FOLH1B, GSTM1, INPP1, DMD, ALOX12P2, ARID3B, TMEM178A, MMP16, OBSCN-AS1, RAB39B, CYP2B6,
TRIM74, CDO1, UGT1A10, FRMD3, ITM2A, KCNJ8, AMPH, LRRC70, INHBA, LINC01119, DIO2, LOC100506318, IGFL1, SPINK13, TFPI, DUSP2, N4BP2L1, H3C10, PAQR6, LOC100996579, ADAM2, PLAC8, ZNF284, MAP3K8, LOC101926944,
ZNF90, PCDH10, PSG4, ASAP1-IT2, PSMD6-AS2, CYP2B7P, SEMA5B, RPRM, FOLH1, ERC2, LINC01085, MME, BRDT, LOC648556, NAT9, LOC100507214, TMEM272, SLC7A11, PAPLN, ACACB, MCC, GABARAPL3, SERPINA7, PCDH17, SVOPL,
ADHFE1, SLC14A1, SLC16A1, VTCN1, MESP2, CA5B

Study: GSE31180
